MGS483 Human male dilated cardiomyopathy right ventricle v left ventricle GSE29819
Homo sapiens, Enrichr library SysMyo Muscle Gene Sets

Study: GSE29819
Set type: genes differentially expressed in disease samples or models against controls
Resource: http://sys-myo.rhcloud.com/

Up-regulated or higher (216):
USP11, LINC01342, RP11-225H22.4, P2RX1, DAPK3, RHOB, RP11-111H3.3, MAD2L2, RTN3, TRMT2B, ZFAND2B, NABP2, PKN1, GP9, ALDOA, ENPP7, TMED1, FOXO6, TLE5, LMAN2, ADGRB2, PTGDS, NUCB1, JUND, UXS1,
SLC8B1, HLA-G, CST6, MST1R, P2RY6, SLC33A2, CRLF2, RRAS, GPAA1, SUMO3, FARSA, BPIFB2, RP5-947P14.2, TSLIG1, UPF3BP4, ANGPTL8, ARHGDIG, LINC00452, MFN2, CRYAB, IL17RC, NKX2-5, LRRC61, ENG, P4HB,
ZFAND3, VMA22, MIIP, WBP2, NRAP, GPX3, PUF60, CLPTM1, CRAT, SRPK3, GATA4, MGAT4B, DCAF15, NHERF2, ST6GALNAC4, LAMTOR4, CTC-471F3.5, NFKBIB, JOSD2, NAMPTP1, RP11-795F19.5, RP11-576E20.1, CAPZB, TNFRSF14, LINGO3,
PCK2, HLA-C, GTF2I, IL21R-AS1, CTSZ, SEPTIN3, C14orf180, NKX1-1, OSTF1, LTBP4, BSG, PANX2, SLC75A1, PTGDR2, PTH1R, SCOC, EEF1A2, TGM3, ITM2B, OTUD5, DNAJC7, CNN3, NSUN5, KRT17, DLK2,
RP11-443C10.1, MAFK, TPM4, PGAP2, POLDIP2, RANGAP1, EEFSEC, TSPAN4, TCIRG1, RAMP2, CDK9, ADGRG1, UTS2R, RPL36, SOD2, TAPBP, PRPF6, TMEM38B, TRIR, IL32, OSBPL10, RP11-84D1.2, APP, INSL3, CDK2AP2,
SERINC1, MTA1, CALM3, PEX6, CD99L2, HRAS, NMUR1, SLC2A4RG, TINAGL1, EXOSC4, GPHB5, CNTFR, APCS, C1QTNF1, MRPL2, RP11-128M1.1, DPP7, TEDC1, HLA-J, ITGA5, GNB2, SNHG29, CTRB2, DDX3X, PKP2,
PRDX5, SLC25A47, STX10, G3BP2, OGDH, MIEF2, PFN1, S100A1, NDRG2, AKR1B1, CHCHD10, DMPK, H1-0, KCNJ11, RP1-101G11.2, TBC1D10C, IRF2, RRAGB, ACTBP9, GRIK1, CRIP2, CFAP276, CTD-2231E14.2, TMEM204, RP3-522P13.2,
COL6A2, PDE6G, COL6A1, TSPO2, CLDND2, KDELR1, PSAP, FBXW5, ATP5F1D, NINJ1, HIPK4, CYTH3, EEF2, IGFBP4, MUC2, LINC00839, H1-10, MAP1LC3A, MFAP3, FUT5, PCBP1, ACO2, YWHAE, MAPRE3, C1QC,
FLOT2, PTPRU, PPDPF, ADGRG5, EFNB1, P4HTM, BBLN, CKB, CASTOR3P, GLUD1, PALM, AKIRIN2, TEAD2, PLD3, VAX2, PAFAH1B3
